PPARGC1A DEPLETION human GSE36879 sample 310
Homo sapiens, Enrichr library Gene Perturbations from GEO

Study: GSE36879
Set type: genes differentially expressed after knockdown, knockout, mutation or overexpression of the named gene
Resource: http://www.ncbi.nlm.nih.gov/geo/

Up-regulated or higher (296):
ACTG1, ACTN1, ACTR3, ADM, AIM2, AKAP12, ALDH1A3, ANXA1, ANXA2, APLP2, ARPC2, ART3, ATOX1, ATP1B3, AXL, BAG3, BCL2A1, BIRC2, BLOC1S5, BNIP3, BNIP3L, BTG1, BZW1, CADM1, CALU,
CARHSP1, CAV1, CAVIN3, CCDC90B, CD55, CD58, CD59, CDCP1, CDIPT, CDK2AP1, CEMIP, CEMIP2, CHRDL1, CHST2, CKAP4, CLEC2B, CMTM6, COL4A1, COL4A2, COPB2, COTL1, CPN1, CREB3L2, CSPG4, CTNNA1,
CTNNB1, CTSB, CYB5R3, DAD1, DARS1, DDIT4, DOCK4, DSTN, DUSP14, DUSP6, DYNLT3, EHBP1, EIF4A2, EIF4EBP1, ELK3, EMP2, ENC1, EXT2, EXTL2, FABP5, FAM3C, FAT1, FAU, FIBP, FKBP9,
FLRT3, FNDC3B, FSCN1, FXYD3, FXYD5, GBE1, GNAS, GNG11, GNG12, GRAMD1B, GSTM3, H3P6, H4C3, HDGF, HEG1, HMGA1, HMGA2, HMGB2, HMGCR, HNRNPA1P10, HOXB2, HOXC6, HPCAL1, HPRT1, HSP90B1,
HTRA1, IER3, IFNGR2, IGF2BP3, IGFBP3, IL13RA2, INHBA, INPP5F, ITGA5, ITGB5, ITIH5, ITM2B, ITM2C, ITPRID2, JAK1, KCNN4, KIFAP3, KRT18, KYNU, LAMB1, LAPTM4A, LDHA, LEF1, LGALS1, LIF,
LINC00623, LOC100505584, LPL, MAFF, MAGED1, MAPK6, MARCKSL1, MCL1, MEA1, MGAT5, MGP, MIA, MIF, MLLT11, MORF4L1, MORF4L2, MRPL17, MSN, MT1F, MT1G, MT1H, MT1HL1, MT1X, MT2A, MYH10,
MYL6B, NBPF10, NBPF15, NDRG1, NEK7, NES, NFKB1, NOMO2, NOTCH2, NOTCH2NLA, NPPC, NPTN, NR4A2, NREP, NRIP3, NT5E, OLFML3, P4HA1, P4HA2, P4HB, PAM, PAPSS2, PCOLCE, PDIA4, PDIA6,
PDLIM4, PFDN2, PFN2, PGAM1, PGK1, PGM1, PHC2, PITPNC1, PLAT, PLAUR, PLOD3, PLS3, PMP22, POLR2F, POLR2H, PON2, PPT1, PRDX4, PRDX6, PRKAR1A, PRNP, PRSS23, PTTG1, RAB13, RAP1B,
RBMS1, RBPJ, RBX1, RCN1, REXO2, RHOC, RND3, RPA3, RPL10A, RPL24, RPL3, RPL30, RPL34, RPL4, RPN2, RPS18, RPS20, RPS26, RPS27L, RPS4X, RPS5, RRAGA, RSL24D1, RTN4, RUVBL2,
S100A10, S100A6, SCRG1, SEC61G, SEL1L3, SERF2, SERPINA3, SERPINE2, SH2B3, SH3BGRL3, SH3BP5, SLC20A1, SLC26A2, SLC35G2, SLC38A2, SLC39A6, SLC5A3, SMAGP, SMURF2, SNRPB2, SNRPD2, SPARC, SPATS2L, SPCS1, SPRY1,
SPRY4, SRI, SRP14, SRPX, SSR1, SSR2, ST3GAL5, STK32B, TAC1, TAF10, TAGLN2, TBC1D9, TENT5A, TGFBI, TIMP1, TM4SF1, TMEM123, TMEM158, TMEM59, TNC, TNFRSF12A, TNS3, TOP1, TOP2A, TPI1,
TRAPPC4, TRIOBP, TRMT112, TSC22D1, TSPAN13, TUBA1A, TUBB6, UBB, UBE2E3, UBL5, UFC1, USP11, UXS1, VIM, VKORC1, VWA5A, WDR26, WWTR1, XYLT1, ZBTB38, ZCCHC24

Down-regulated or lower (304):
GPM6B, NUCLEOLIN, DDX5, RDH14, YWHAQ, MXI1, COX7A2L, COX5B, UQCR10, SNRPC, CYC1, UBL3, RPL21, VDAC1, GGCT, BZW2, SEC11A, TGDS, WDR82, ANP32B, NSA2, POM121C, HDAC1, NDUFA1, CTSA,
TBC1D16, GOT1, IER5, CTSC, PHB2, SLC67A1, ATP5F1C, HNRNPAB, CIAPIN1, CYCS, SLC25A4, MYL6, SHLD2, ATP5MJ, CISD1, EIF3K, COQ9, NOP16, NEFL, TMBIM6, CCT5, CORO1C, TPT1, LIMA1, ATP5F1A,
APIP, TRIB2, UQCRC1, HLA-DRA, MRPL16, IL24, HSPA9, VPS35, EIF4A1, SLC30A1, COX4I1, NAV2, LITAF, LMNB2, MTCH2, EEF1A1, NME1-NME2, ECM1, PPIF, GHITM, SRSF3, POLR3K, COX8A, QPCT, PDHA1,
AP1S2, ATP5MC3, DLD, CSTB, MDH1, CNBP, MTHFD2, NDUFA6, ATP5PD, LAPTM4B, TALDO1, FTL, ATP5PB, CLUH, SLC25A5, NDUFB5, HEBP1, NDUFAB1, RAB5IF, CNP, MRPL34, CFAP20, TIMCC, RPS3, JTB,
TMX2, GPI, CD63, SET, UQCRFS1, MTIF2, NIPSNAP2, NDUFS3, COX7A2, DCTPP1, GSTK1, DDX39A, COX6C, RRS1, POLR1D, CTR9, RNF4, DCT, QDPR, UQCRB, GARS1, ADAR, YWHAZ, GTF3A, MRPL35,
NGRN, LRRC47, H2AZ1, LDHB, PRDX2, GLRX5, AIFM1, LYSET, SLC25A3, MYC, IDH3A, GYPC, ATP5MF, IMMT, ATP5ME, ATP5PF, PRAME, HSPA8, RAN, MITF, NOP56, CS, MEAF6, HSPD1, CANX,
STX3, EI24, PPA1, NDUFB3, POP5, ATP1A1, TRMT5, UPP1, NQO1, GALE, UQCRH, AP2S1, NDUFB1, NQO2, DAZAP2, HIGD1A, PARL, SETP4, ATP5PO, MCM3, SDHA, CAPZA1, TFRC, HIGD2A, C11orf58,
SRSF2, VBP1, ATP6V1E1, B4GALT5, BAMBI, GOLGA4, IRS2, TIMM17A, PSMA6, MRPL15, NDUFB4, MTCH1, GABARAPL2, RBM3, SRM, TXNRD1, C1QBP, NBL1, KAT2B, PSAP, NDUFC1, SLC7A5, NDUFA8, AKIRIN1, MAGEA6,
IMP4, PHACTR1, SPP1, BOLA2, PLP1, UQCRC2, MRPS30, MRPS34, KPNB1, COX7B, TRIM37, RPS8, BTBD1, TFAM, NIPA2, ADI1, MDH2, HSPE1, TRAP1, MRTO4, NARS1, IDH1, NDUFA5, POP4, S100B,
CAPN3, CMC2, SLC25A6, SORD, COX6A1, NDUFS2, COMMD8, HSPA5, VDAC2, GNPDA1, AURKAIP1, GDF15, DCPH1, CCN3, SSX2B, COXFA4, PBK, RPL10, GPNMB, SERINC5, NDUFA3, LRPPRC, ATP5MG, SUCLG1, PPP1R14B,
ACADM, SHTN1, ID1, FASTKD1, NUP43, ALDH9A1, IFITM3, ID3, RPS3A, YWHAB, QARS, ATP6V1A, ALDOA, HLA-DRB5, PMEL, H3-3B, C5orf15, RAB38, TXN2, SLC43A3, COX5A, RPL9, GOT2, ATP5F1B, TMED10,
FTH1, NDUFV1, NUP50, TIMP3, TOMM7, RRAGD, PLSCR1, PEBP1, DDX1, DDT, COX6B1, HMGN2, STRA13, TNPO1, PIR, FTH1P5, HSP90AA1, TBCA, SPHK1, DKC1, CTSL, SDCBP, TIMM13, LGALS3BP, NDUFAF4,
ATP1B1, ADGRG1, LPXN, LGALS3
